Organism: Mus musculus
Source: Enrichr library RummaGEO DrugPerturbations 2025
Set type: genes differentially expressed after treatment with a drug or compound
Resource: https://rummageo.com/

Up-regulated or higher (964):
Col8a1 Ryr3 Tmem47 Pafah1b1 Plcb1 Tmem200a Sgce Pias2 Peak1 Epb41l2 Fbxl7 Ahr Azin1 Cytip Dusp10 Ppp1r15a Mnt Ptn Foxp2 Frmd4a Myo9a Pcp4l1 Hacd3 Fjx1 Abhd17c
Fblim1 Atp6v0e2 Afg2a Mpdz Peli2 Ctnna1 Kcnf1 Oxsr1 Pdgfra Tspan2 Fam107b Lrch1 Acvr2a Oxr1 Syncrip Wnt16 Il1rn Grhl1 Ctse Fgf7 Abhd15 Egfl6 Ide Socs2 Rasal2
Picalm Daam1 Hemk2 Nexn Slc38a1 Rdh10 Garre1 Ntng1 H1f1 Tmpo Pard3b Carmil1 Fndc3b Sdc4 Slc20a2 Tgm2 D5Ertd579e Msi2 Prkca Prmt3 Igfbp4 Fst Abhd17b Khdrbs3 Ctnna2
Samd4 Atl3 Smc6 Rab10 Farp1 Chodl Stard13 Lpp Nedd9 Lmbrd1 Hnrnpl Wwtr1 Slc4a4 Lama4 Sgcd Fbxw11 Eef2k Sec24d Kctd10 Homer1 Use1 Ate1 Lims2 Zfp827 Ptprz1
H1f2 Maco1 Pdzd4 Arnt2 Id4 Kras Pygb Afdn Dio3 Npas4 Sorbs1 Ube2e2 Gnaq Tcfl5 Wls Ust Erbin Kank1 Pcdh20 Heatr5a Pbx1 Rnf217 Slc4a7 Wdfy1 Pdp1
Cers6 Nr2f2 Klf11 Yap1 Tmem26 Senp6 Plppr4 Frem1 Cdh6 Fgfr2 Aff1 Epc1 Pou3f3 Grk5 Tbx3 Per2 Adgrl2 Thbs1 Lmod1 Nt5c2 Alx4 Slc38a2 Spry1 Rgl1 Cul1
Cdh13 Kif26b Lgr5 Gas1 Itga1 Clu Slco3a1 Slc1a3 Cdh2 Plcb4 Il31ra Cenpv Large1 Atp8b1 Slamf9 Tle4 Aff4 Arhgap5 Tcerg1 S1pr3 Fzd7 Gmeb2 Rnf157 Phlpp1 Galnt14
Tnik Tnmd Stag2 Ppfibp1 Asxl1 Bhlhe40 Jph2 Mfap2 Myo1e Htr1b Phldb2 Stk24 Wwc1 Frmd3 Atp10a Pus7 Ak5 Klhdc8a Pdlim5 Clstn2 Lrrc7 Filip1l Rab2a H1f5 Prex2
Pkp4 Dtl Il1rap Nfix Setbp1 Bnc2 Fryl Chi3l1 Wac Pxk Anapc1 Steap3 Cdc42bpa Runx1t1 Stk39 P2rx5 Ddr2 Wnt5a Ldlrad3 Ankrd1 Igfbp2 Maoa Qrich1 Ivns1abp Nol4
Ddx17 Ccne1 Ccdc80 Arid5a Eya1 Fnip1 Nfia Mdfic Dlx2 Garem1 Utrn Tmem252 Ldlrad4 Bach2 Dipk2a Snx18 Klf15 Gata2 Mbnl2 Eml1 Rasgef1b Olfml2b Vgf Glis1 Ifrd1
Fermt2 Tdrd3 S1pr1 Insc Uhrf1 Nedd4l Sntb1 Cnst Egr2 Lims1 Pcdh19 Ncapg2 Plau Esyt2 Kctd8 Adarb1 Snx9 Sdc2 Nhs Il7r Tmem168 Tcf7l2 Ctnnd1 Ciart Tbx15
Il17rd Mybl2 Nr4a1 Id2 Lurap1l Slc10a7 Qki Epha7 Magi3 Bmp4 Rgs4 Itga8 Pcgf5 Timp2 Lix1l Ereg Pola1 Csrp1 Dlg1 Sf1 Aopep Cask Ror1 Rora Fgf10 Smad1
Cavin3 Tug1 Ccn1 Hnrnpr Ipo9 Wdr1 Fmnl2 Arl5a Prrx2 Rcan2 Iglon5 Rock2 Spry2 Mylk Nr2f1 Pax1 Dock5 Ino80 Ndnf Cnksr3 Prrx1 Actr3 Osbpl1a Atf3 Rnd3
Cop1 Palld Rftn1 Hacd2 Usp53 Prkar1b Klhl29 Pls3 Gls Fam168b Ccn5 Otud1 Lrig3 Edn1 Tfap2a Mex3b Scpep1 Nhsl2 Tatdn2 Snd1 Spta1 Tmem63a Crim1 Lsamp Hhip
Pappa Antxr1 Actg1 Atrx Lhx8 Chst15 Slc44a1 Chsy3 Reps1 Slc24a3 Fam171b Plk3 Ube2k Olfm2 Six2 Id1 Hnrnpdl Wwc2 Foxp1 Cdca7l Ctnnal1 Zeb1 Stil Foxc1 Slc6a6
Smoc2 Slc8a1 Zfx Plekhf1 Btaf1 Prkd1 Brip1 Id3 Timp3 Tnfsf18 Myo1b Myl9 Ctbp2 Stard4 Ube2e3 Peds1 Aff3 Tnrc18 Tfap2b Zbtb1 Glis3 Tanc1 Ptprb Tmem178 Fat4
Wipf1 Celf2 Mtdh Syne3 Prkab2 Gcnt4 KIF4A Tppp Srf Zswim6 Rcan1 Zdhhc14 Dcaf6 Serpine1 Tslp Dyrk1a Mal2 Ext1 Tab2 Tsc22d2 Alx1 Nfil3 Adra2a Efna5 Grem1
Pard3 Grb10 Ccser1 Map2 Zfhx3 Nfib Ptx3 Unc5c Uvrag Dip2c Glce Camk2d Cebpd Eri3 Slit2 Cemip Mideas Phf20 Pcdh7 Pbx3 Pcdh15 Atxn1 Rasgrp3 Lhx6 Tln2
Kif5b Ccdc6 Ccdc85a Bmp6 Slc30a1 Tspan5 Rgs1 Znrf3 F2r Faf1 Zfp609 Sfmbt2 Satb2 Anp32b Paqr8 Slfn14 Chaf1b Kirrel1 Tafa5 Raly Lima1 Frmd6 Dgke Ccny Eps8
Nog Fto Fhl1 Ptprd Cd207 Notch2 Col6a6 Sostdc1 Mllt3 Cables1 Tent5c Mosmo Adgrl3 Rhov Kat2b Lmcd1 Pde5a Mrtfa Ankrd28 Rab31 Hmga2 Tnfrsf11b Errfi1 Foxj3 Klf7
Actn4 Mtss2 Trim24 H1f4 Med13l Sppl3 Fars2 Ttc39b Dlk1 Rbpms Cdh11 Rbm39 Diaph3 Hbp1 Pde3a Phactr1 Mad1l1 Bicc1 Ccne2 Cacna1c Foxg1 Epb41l4b Smurf2 Lbh Sertad2
Arl15 Alcam Klf3 Smad2 Fosl2 Npy Nbn Plcl1 Parva Nacad Erc2 Irag1 Prdm16 Clspn Pax7 Sgms1 Tmem200b Lonrf2 Swap70 Cracd Lrrn4cl Shox2 Hnrnpll Myof Pawr
Rhobtb3 Enah Fxyd7 Plpp3 Limch1 Hnrnpu Pip4k2a Myc Arc Syde2 Khdrbs1 Dennd2b Fhl2 Mcrs1 Dmd Enox1 Trib2 Scrn1 Dtna Cxcr4 Brinp1 Sbf2 Vasn Oat Sack1b Smad6
Mecom Cdh4 Sfrp2 Lgi4 Postn Gorab Pdgfrl Sh3kbp1 Pten Igf1r Ptprm H3c1 Mcc Cul3 Tafa2 Pum1 Ttll11 Pfkfb3 Ctdsp2 Fabp3 Tbx20 Alkal1 Trim71 Colec12 Myh10
Pde8b Lrrn3 Zbtb7c Vasp Slc30a4 Kank4 Rapgef2 Pdgfc Robo2 Emc8 ADH1C Prrg3 Epha3 Msrb3 Insig1 Fgfrl1 Gphn Golim4 Adamtsl3 Cacnb2 Net1 Egr4 Trps1 Impact Irs2
Lhfpl1 Sema3a Vgll3 Kctd15 Mark1 Adam12 Gpr176 Ung Ebf1 Mab21l2 Meox1 Adamts1 Adamts5 Slc2a13 Btbd9 Gli3 Akt3 Myo10 Nxph3 Dpy19l1 Sorbs2 Nrp2 Pygo1 Zfp367 Plce1 Mast4
Dse Rbms1 Sptbn1 Bpgm Ecpas Map4k5 Flrt3 Boc Bdnf Dock9 Hunk Ubr5 Mvb12b Sema7a Acvr1 Ptprk Gxylt2 Arhgap10 Iws1 Cyth3 Gab2 Tnfsf15 Apcdd1 Atp2b1 Gabrb1
Slc43a1 Fut8 Tmem164 Epha4 Atp1b1 Zfp821 Srsf3 Ccbe1 Adm Arid5b KIAA1217 Rerg Tbc1d1 Meis2 Hcn1 Alx3 Bmpr1a Lrrc75a Gjd3 Oxct1 Prkar2b Rassf8 Galnt16 Gfra4 Fyn
Itprid2 Ctif Cped1 Twist1 Cnn3 Tiparp Usp9x Jag1 Gpnmb Gria1 Scaf8 Afap1 Rnf144a Dock1 Bend5 Slc6a17 Bmp3 Ttc28 Rhoj Nkd2 Cdc42ep3 Fam53a Rbms3 Csf1 Mgp
Trio Mcm9 Sik3 Adh7 Snap91 Pla2g4a Rock1 Erc1 Epb41l4a Tmtc2 Strn3 Itgbl1 Myo1d Fnip2 Raf1 Etv6 Hira Stat3 Tgfb3 Zzz3 Timeless Gabra4 Zzef1 Rps6ka2 Ptchd4
Kcne4 Zmynd19 Gsk3b Fscn1 Fzd4 Cxcl12 Smchd1 Tenm4 Dlc1 Ticrr Klf2 Sfpq Slc25a12 Mc4r Dysf Tead1 Sp2 Babam2 Stc2 Tbl1xr1 Bok Spns1 Grid2 Adra1d Atoh8
Hspb6 Nppb Slc12a2 Sema5b Pdzrn3 Mmp16 Pdlim7 Mapkap1 Egr3 Pde8a Cachd1 Cdk14 Ripor2 Eno3 Jak1 Arid1b Nnt Csrnp1 Slc7a1 Dock7 Pgm5 Lrrc8d Sh3bp5 Cnn1 Kptn
Acsl1 Nps Bend3 Myh11 Pknox2 Naaladl2 Amot Fstl1 Snx24 Srsf6 Vcl Zfp521 Ppm1l Ppp1r12a Asap1 Ubtd2 Ptpn9 Arhgap22 Mical2 Cdon Dbp Ddah2 Lrrk1 Lig1 Lmo7
Rsrc1 Per1 Eid1 Cald1 Mat2a Ica1l Ctdspl Lrrtm1 Cry1 Bclaf1 Lats2 Hdac4 Aldh1a3 Cyp26b1 Erbb4 Aqp5 Fer Tram2 Nr4a3 Specc1 Tspyl4 Zyx Top3a Msx1 Siah2
Foxn3 Cnn2 Zfand5 Sh3bp4 B3gnt9 Apbb2 Pmp22 Pax3 Fbxl17 Pkn1 Ano6 Arhgap29 Prkg1 Lrrfip1 Ccn2 Ghrl Galnt18 Ppp3ca Bhlhe41 Zfand3 Fgf5 Kcnk3 Thsd4 Klf6 Chac1
Nedd4 Amotl2 Adamts9 Pdzd7 Gfod1 Actn1 Grin3a Lclat1 Epc2 Hnrnpd Smco4 Rai14 Focad Akap6 Rap1gds1 Dkk2 Zmym4 Maml2 Apln Camk2g Desi2 Klf9 Kcnh1 Vti1a Sipa1l1
Ptpn21 Map4 St3gal5 HLA-DMB Pds5a Pcdh9 Gng12 Capn6 Sytl2 Bmi1 Ccdc91 Snx7 Eepd1 Cry2 Sgk1 Marcks St3gal1 Tlk1 Klf13 Snx30 Prkcg Carm1 Eprs1 Sbspon Htra1
Zfp91 Mamld1 Sv2c Nsd2 Nr1d2 Fam117b Nudcd3 Clic4 Tnn Tgfb1i1 Xk Mbnl1 Cbfa2t2 Ewsr1 Gtf2i Pcdhac2 Ptbp2 Tpm1 Nectin3 Spire1 Mpped2 Arhgap42 Col19a1 Nfkb1 Zfp503
Sim1 Cited2 Tns3 Pmepa1 Plpp1 Map4k3 Flnb Sec63 Lrrc8b Galnt17 Tcf12

Down-regulated or lower (668):
Trmt1l, Nsun6, Acox3, Unkl, Anks1b, Pgf, Synm, Wdcp, Cxxc4, Dnah6, Atg9b, Lpin1, Hebp2, Usp20, Zfp329, Ccdc13, Map3k13, Ogfod2, St14, Rnpep, Kif18b, Mrs2, Tubb4b, Dbi, Plpbp,
Trim69, Tcf23, Bmal1, Bcam, Ddias, ZNF174, Lpar6, Avpr1b, CKMT1B, Samd12, Inhbc, Rnf212b, Sh3yl1, Castor1, Ctc1, ZNF454, Rbm38, Mapre3, Thumpd2, Ppp1r36, Mapk9, Wdr35, Pik3r3, Mdm4, Ano3,
R3hdml, Depdc7, Magel2, Prkd2, Spink7, Rmnd1, Ankk1, Zscan20, Abhd14b, Setx, Hephl1, Rpe, Tmem51, Kank3, B3galnt2, Tango2, Igsf9b, Lyrm9, Tspan10, Ccng1, Napepld, Rhbdf2, Pafah1b2, Shld2, Tet1,
Aasdh, Mybl1, Efna1, D2hgdh, Creb1, Bmp8a, Aen, Ptpdc1, Scn1b, Ms4a10, Gne, Abhd4, Nobox, Tnfrsf14, ZNF397, Pla2r1, Gatd1, Tmem19, Ipo8, Tmem63b, Dglucy, Tmc7, Qpctl, Hspa12a, ZNF597,
Morc3, Fas, Ankrd23, Aspg, Tex15, Hes6, Hoatz, Poll, Cyren, Ap5s1, Plg, Tgfa, Bscl2, Srl, Atosa, Zfp667, Stox1, Acad8, Tmem184c, Cimip2a, Cabp1, Alas1, Ca12, Svop, L3hypdh,
Tram1l1, Fan1, Dzip1, Slc2a9, Ahi1, Elmod2, Vamp5, Tfpi, Ttc9, Orc5, Prkaa2, Hdx, Pias3, Zfp770, Snrnp48, Lif, Prickle3, Gpr22, Msln, Serpine2, Rfx5, Cd80, Ccdc163, Frzb, Tctn1,
Tmem35a, F11r, Rnf169, Rrm2b, Tepsin, Zmym6, Cd40, Tnfrsf13b, Ccnl2, Celf5, Ifngr2, Tbc1d8, Col7a1, Kcns3, Trp53i11, Sertm1, Acss2, Ppef1, Rai2, Klhdc1, Ttc38, Zfyve16, Ptges, Abcd4, Mbd4,
Iqcc, Zbtb37, Scx, Inpp1, Cpox, Cbs, ZNF3, Shisa4, Rgs5, Cyb5d1, Mst1r, Vezt, Efs, Rfx7, Mgam, Tbc1d2, Zfp93, Fam234b, Rnf181, Sec14l5, Aknad1, Klhl20, Gfm2, Gdpgp1, Ddit4l,
Snx11, Exoc3l2, Polr2a, Hook2, Pidd1, Fam216b, Fah, Slc29a3, Chrne, Fpgt, Tmem170, Resf1, Zfp287, Eri2, Gjb5, Hmcn2, Zfp3, Cox6b2, Rapgef3, Notch3, Osbpl7, Tor1b, Artn, Carhsp1, Pigf,
Cited4, Dsc3, Rb1, Serpini1, Il15, Gpr158, Itgb4, Cenpt, Plek2, Rhbdl2, Tdrd5, Bmal2, Nudt22, Alox5, H2aj, Trim7, Def6, Lhfpl1, KIAA0586, Zfand1, Eno2, Fam161b, Ulk3, Pmaip1, Cby1,
Pabir2, Cars2, Catsper2, Muc19, Ppm1k, Ehhadh, Sox13, Plekha7, Ppp2r2c, Col9a1, Rbm43, Tnfrsf10b, Zfp661, Hdhd3, Btbd19, Slc67a2, Cercam, Lrtm3, Nsmaf, 4933427D14Rik, ZNF23, Tor4a, Tcirg1, Cd55, Rtkn,
Rmc1, Hmgcll1, Slc25a42, Dffb, Usp45, Rab42, Wnt9a, Khdc4, Tpp1, Scml2, Tyrp1, Pbx4, Ggta1, Ankrd6, Trim23, Miip, Klhl42, Ccp110, Ccdc122, Pex26, Cgref1, Dusp15, Sack1h, Wrap73, Senp8,
Lipt1, Tmem141, Myom3, Stra6, Plekhg4, Tnfrsf18, Sac3d1, Zscan12, Crip2, Ppp1r35, Cpt1c, Nod2, Arap2, Marf1, Efna4, Paqr5, Casp3, Nxpe3, Ppcdc, Klhl8, LOC124904660, Acad11, Limk2, Pcare, Mterf4,
Cybc1, Stom, Fbxw9, Lrrc57, Cplane2, Mkrn2os, Arhgef19, Scrn3, Gfer, Calhm2, Ang, Zkscan7, Shpk, Wdr54, Espn, Adrb2, G6pc2, Slc35d2, Homez, Klhl28, Hoxc5, Ptx4, Golph3l, Ip6k2, Kctd11,
Gnb1l, Notch1, Pgpep1, Pkhd1l1, Ptgr1, Ibsp, Aaas, Hhatl, Rprm, Ccdc117, Procr, Lrrc30, Cep97, Fam124a, Cfap119, Slc35d1, Sctr, Zfp128, Zfp2, Nabp1, Fxyd1, Slc25a36, Slc29a4, Nudt12, Gtf2e1,
Gss, Zfp641, Prps2, Palm3, Ago3, Map3k6, Nlrc5, Tap1, Robo3, Fgd6, Ak1, Psrc1, Acvrl1, Commd3, Matn3, Tecpr2, Polk, Scn4b, Eda2r, Ccdc15, Itih2, Angpt2, Lrrc3, Zfp322a, Vpreb3,
Cyyr1, Mapkapk3, Arrdc4, Adrb3, Kcnj15, Cacna1b, Rab44, Myd88, Ppp1r3b, Ap4b1, Cfap300, Trp73, Fancg, Fam221a, Insyn2a, Stxbp5l, Casp7, Slc66a3, Srsf12, Slc25a48, Ttll9, Phospho2, Baiap2, Icam1, Slc43a3,
Zp2, Six4, Fam131a, Ampd2, Ypel2, Eogt, Pm20d1, Ccdc89, Azin2, Nek3, Zfp354b, Cpped1, Dgka, Neu3, Fbxo25, Cyb561a3, Slc4a11, Gcdh, Zfp14, Htr4, Zmat3, Mttp, Tgm1, Amt, Ttc14,
Odad3, Lacc1, Sytl1, Ascl2, Acer2, Lmntd2, Vnn1, Chek2, Tshr, Gdf15, Zfp365, Cr2, Hepacam, Mettl6, Vma12, Ttc23, Trim39, Sirt4, Spc25, Dscaml1, Tert, Zswim3, Cep126, Ltb4r2, Fam13a,
Pierce1, Pkd1l1, Reep2, Dram1, Trpc5os, Brf2, Mthfsd, Vwc2, Birc2, Grhl3, Gtse1, Crot, Acaa1a, Cog6, Fsip2, Gtf3c3, Thap2, Atg4d, Trp53inp1, Scoc, Nars2, Esr2, Bivm, Ccng2, Etnk1,
Mia, Kcnab2, Rbm5, Nlk, Zscan30, Zscan10, Pax2, Mapkapk2, Sh3bp1, Edrf1, Slc33a1, Celf4, Frmd8, Dalrd3, ZNF7, Sema4b, Rpl29, Papolg, Gpr20, Inka2, Mlh1, Ttll10, Mdm2, Crocc2, Tob1,
Bcl6, Uhmk1, Dcph1, Ybey, Cdkn1a, Ccdc110, Fktn, Traf4, Ints6, Pnma8a, Fbxw7, Fam110a, Duox1, Vps13c, Mob1b, Btg4, Frrs1, Oxct1, Cep95, Dennd2c, Ankrd45, Pla2g4b, Smtnl1, Swt1, Iffo1,
Scmh1, Ccdc77, Exoc7, Sncg, ZNF169, Casp6, Bcl2l11, Plod2, Klhdc7a, Ccnt1, Sarm1, Dgkq, Trim11, Mab21l3, Inava, Thyn1, Itpripl1, Gria4, Ei24, Tmtc3, Abcb1b, Zfp57, Nudt7, Dnajc28, Mllt11,
Hykk, ZNF688, Naa80, Rgs12, Rbm4, Rrad, Capn8, Ckap2, Fam161a, Slc27a3, Mpg, Tmem41a, Bbs7, Prdm15, Zfp750, Rbm12b1, Rlig1, Prps1l1, Nemp1, Mterf2, Fdxr, Fut4, ZNF782, Tnpo2, Npy4r,
Ppp1r3d, Rint1, Prrg4, Fhip1b, Asap3, Tfec, Sh3bgrl2, Dcaf4, Aldh4a1, Hyal1, Zfp385a, Iqcg, Orai2, Slc35a5, Parp11, Tirap, Ngrn, Rhot2, Gpbp1l1, Iqank1, Ddit4, Fbxl8, Tmem14a, Zbtb26, Zfp36l1,
Ppcs, Ptgir, Slc5a8, Mpp7, Hoxc6, Kctd21, Spink13, Mylk3, Apaf1, Fam81b, Blcap, Arsj, Ercc5, Scn3b, Rnf135, Rsrp1, Ptp4a3, Lzic, Agtpbp1, Wdr91, C1qtnf2, Mreg, Cda, Cep19, Cdh26,
Myct1, Syt17, Dcxr, Card6, Garin1b, Cd151, Msrb2, Dixdc1, Erp27, Acot6, Parp3, Dapp1, Slc19a2, Dsc2, Eva1c, Arrdc3, Cyp4b1, Arhgef4

Set: GSE67266 7 V 3 ETOPOSIDE MOUSE
Study: GSE67266
